PTPN7
Homo sapiens, Harmonizome dataset LINCS L1000 CMAP CRISPR Knockout Consensus Signatures

protein tyrosine phosphatase, non-receptor type 7. The protein encoded by this gene is a member of the protein tyrosine phosphatase (PTP) family. PTPs are known to be signaling molecules that regulate a variety of cellular processes including cell growth, differentiation, mitotic cycle, and oncogenic transformation. This gene is preferentially expressed in a variety of hematopoietic cells, and is an early response gene in lymphokine stimulated cells. The non-catalytic N-terminus of this PTP can interact with MAP kinases and suppress the MAP kinase activities. This PTP was shown to be involved in the regulation of T cell antigen receptor (TCR) signaling, which was thought to function through dephosphorylating the molecules related to MAP kinase pathway. Multiple alternatively spliced transcript variants have been found for this gene. [provided by RefSeq, Dec 2010] (NCBI Entrez Gene Database, 5778)

Link: https://ncbi.nlm.nih.gov/gene/5778
Set type: gene perturbation
Association: gene-gene associations by differential expression of gene A following perturbation of gene B
Measurement: gene expression by L1000 assay

Increased expression (250):
METRN ZNF91 GNAI1 ANXA3 TM4SF1 ID3 SLPI KLF6 PGAM1 COG7 FABP4 MAL RRS1 ATP6V1D ELL2 YIPF5 CRK PPARG CA2 GAPDH GPRC5A S100P CDKN1A TPM4 SEMA3B
ZMAT3 POLR2D CDA POLDIP2 BEX4 CCN2 PLIN3 ZKSCAN1 MVP ATF3 CD52 IFI27 DHRS2 NFKBIA IFITM1 IL6ST AKIRIN1 WDR7 ID4 YWHAB TSPAN31 H2AC6 CARHSP1 GASK1B TGFBR2
CXCL8 PHACTR4 GDE1 GNAS RGCC PAK1 TP53I3 HIGD1A RELB RAB11FIP1 FSTL3 SCNN1A TSPAN1 PMAIP1 SULT1A1 CEACAM6 CEACAM1 PEG3 RSL1D1 STAT3 EVI2A ABLIM1 ANXA1 ADPRM JPT1
HACD3 ATP6V1H COPS5 IFITM3 CTSS GMFG TRAM1 ITM2A ORMDL2 EMP1 SST HSPD1 TNFRSF12A MAGT1 HSPA1A C21orf91 LITAF TNFSF10 ID1 ZNF277 PHF11 IFRD2 SLC2A3 IL32 PLA2G2A
CRIP1 GUSBP3 COG5 TREM1 KLF7 CRYAB TSC22D2 FHL2 PTGER4 MAN2A1 SSBP2 MED6 SRPX2 TENT5A ITGA6 GCNT3 HSD11B2 PITX1 ABAT NR4A2 SCEL TPD52L1 RPL26L1 LSM1 ARL6IP5
CTSZ GNA13 GLIPR1 NFATC3 DAZAP2 HSPE1 NPM1 LEPROT NCF2 GAB2 MAP1LC3B ETHE1 PRKCH C11orf58 NAT1 CPE RPS4Y1 AREG BTG3 ARHGEF3 FHL1 DNAJB9 PLEKHA1 MRPS16 ACP1
SLC35E1 KPNA4 LAMTOR3 UQCRC2 AGPS MPHOSPH8 CD200 EIF5 SERPINB1 PIGP CDR2 NDUFAB1 GHITM EIF4G1 AKAP12 NT5C2 BST2 PLAUR TXNL1 GTF2H2B NEDD9 EIF1AY LYRM2 RIOK3 CLIC5
SERPINB8 SAMD9 CNN2 ERBB4 REEP5 CHMP1B YIPF6 IFITM2 RCBTB2 MRPS28 P4HA2 CTSC CD59 EGR2 LYRM4 CUX1 EAPP FOLR1 ZNF281 NDUFS4 LGALS3BP FDX1 IL18 IFIT1 ELOC
OGFOD1 OAS1 TCP11L1 ZBTB35 HBEGF SELENOT RPS27L FCN1 LRRFIP1 UBE2H NSA2 ATF6 GOLM1 CLNS1A AFF4 NDFIP1 CYTIP RPL26 SRC EPB41L3 ETS1 TNNC1 MOB4 NRBF2 TMEM230
SLC17A5 TMOD3 TMCC1 CLEC2B ENPP2 DLST JMJD6 FCER1A NEBL TSLIG2 PEA15 KLF9 RHOG HTR2B BDH2 PLSCR1 ZNF430 DENND4C ETFB SERINC3 CD55 RNF125 RHOF EPAS1 APOBEC3A

Decreased expression (249):
TMEM158, SPRED2, FASN, COPS7A, CXCL14, PROM1, CCNF, PRC1, TARDBP, FGFR3, JCHAIN, MMP1, ZBTB18, DEGS1, SYNM, MFHAS1, SPON2, SDC1, FOXM1, UBE2S, VCAM1, SKP2, SNCA, BCHE, VTCN1,
CDC20, AEBP1, CEBPA, OLFM4, CDH3, SLC7A5, CROCCP2, KRT19, PLXNA1, XPO7, PAN2, MMP7, STEAP3, MOK, SUN1, HLA-DOB, CDC25B, DDAH1, GREM1, FADS1, ABCC4, MTCL1, HABP2, FAM3C, IDO1,
RAMP1, SMC1A, PRUNE2, NOTCH2NLA, HMGCS1, NUSAP1, LAMP5, PLCB3, CP, CXCL9, EML3, LTBP1, CD38, GSDMB, HMGB2, INTS1, KIAA0930, MAOB, C2CD5, PLXNB2, PLAAT4, DDX11, VAMP1, SERPINF1, RAPSN,
DKFZP586I1420, APOB, LSS, PLS3, MCM5, DCT, CHD1L, NAA40, TRIB2, NOTCH2, IGSF3, ALDH4A1, PFKM, INSIG1, IGFBP1, APLP2, TNC, TPSAB1, BMI1, SPOCK1, SLC3A1, AGR2, LTBP2, RERE, HAUS3,
CDK5RAP3, NSD2, GUSB, TXLNA, ZWINT, DNMT1, RACGAP1, C3, HOXC6, MELK, HOXC10, MYH11, BAHCC1, KANK1, PDGFRL, HS2ST1, COL8A2, MYBL1, PSIP1, REG1A, XCL1, JAG2, SLC37A4, RPA1, APMAP,
SCLY, FEN1, ABL1, NEK2, TNFAIP6, KAT2B, P4HB, SNRNP70, HMGB3, TYRP1, ADGRG6, KANK2, LUC7L3, TRIM37, VPS13C, GMPR, GGA1, DES, WDTC1, ANP32E, SRPX, TOR3A, DCXR, APOA2, OBSL1,
PCP4, AKR7A2, PFKL, SLC24A3, BAD, CDC45, PNISR, GAS1, VEGFA, EMP3, TRMT5, PKP1, MEIS1, GPNMB, FBXO28, CDC7, CDH1, IRS1, GNG12, RBFOX2, GLOD4, PTTG1, PHF1, SLC20A1, CD320,
NES, RANGAP1, LONP2, ZNF580, GRAMD4, LOXL2, NEMP1, CDKN1B, SUB1, MACROD1, SIKE1, GGCT, TSPYL5, TIMM22, TOP2A, SLC29A1, MAN1A2, KIF18B, MPHOSPH9, WDR13, MTMR1, UBR7, MAOA, DPYSL3, HIP1R,
ALB, NVL, NXT2, SMTN, KCNN2, TNS1, YKT6, UBAC1, NNMT, DCAF15, AKR1B1, PPP1R3C, CTSH, LIG1, AZF1, SHOX2, CCL5, WDR6, SMARCA4, KIF20A, TGFB1I1, TDRD12, SPRY4, KCTD3, STC1,
PCYT2, MIOS, DGCR8, PMEL, TP63, ZMIZ2, SDC3, DDX39A, SPG7, MCM6, OTUB1, DDX3X, EIF3B, PCMTD2, SSX2IP, ACSL5, ARHGAP22, ENGASE, IDH2, FKBP9, DGKZ, ARHGAP29, TNKS, MAP3K5
